Nephronal Pluripotent Renal-Vesicle Formation GSE75711 3
Homo sapiens, Enrichr library RNAseq Automatic GEO Signatures Human

Study: GSE75711
Set type: genes differentially expressed between conditions of a GEO RNA-seq study

Up-regulated or higher (250):
ACSF2, ADAMTS1, ADAMTS2, ADAMTSL4, ADGRB2, ADGRG6, AFAP1L2, AGPAT3, AHNAK, ALCAM, AMOT, ANKS1A, ANXA4, AP5B1, AQP1, ARHGAP31, ARHGDIB, ARLN, ARSA, ARSD, ARSI, ATP2B4, ATP6AP1, ATXN1, B4GALT1,
BACE1, BAMBI, BHLHE40, BMF, C1QTNF6, CADM1, CALCOCO1, CAPN2, CAST, CCBE1, CCDC92, CCN4, CCNG2, CD46, CD47, CD99, CDC42EP5, CEMIP, CERCAM, CES1, CLDN4, CLIC3, COL12A1, COL16A1, COL6A6,
COMT, CRABP2, CREBRF, CRTC3, CSRP1, CST3, CTHRC1, CTSB, DAZAP2, DKK3, DLC1, DNASE1L1, DNASE2, DOK4, EFNA1, EFNB1, EGFR, EGLN1, ELMOD1, ELOVL1, EMP2, ENPEP, ENPP1, EPAS1, EPB41L3,
EPN3, EPS8L2, EPSTI1, FAM107B, FBLN1, FHIP2B, FKBP9, FLNC, FSTL3, FUT8, GABRP, GASK1B, GATA3, GNAS, GSDME, GSN, HGSNAT, HLA-B, HLA-E, HMGCL, HOXB4, IGFBP7, ITGAV, ITPRID2, JCAD,
KCNJ2, KDM6B, KIAA0513, KLF5, KLK6, KLK8, KREMEN1, KRT19, KRT223P, KRT8, LAMB2, LAMP2, LEPROT, LNPEP, LNPK, LTBP3, LTBR, LUM, LY6E, LYPD6B, MAGIX, MAN1A1, MAN2B2, MANBA, MAP3K6,
MATN2, MBD2, MBOAT2, MED13L, MEIS2, MERTK, MLLT6, MME, MMP2, MPZL1, MTMR11, MTUS1, MTUS2, MXRA5, MXRA8, MYO1D, MYO5B, MYOF, NCOA3, NECTIN4, NID2, NPNT, NRP1, OAF, OLFML2A,
OPN3, OPTN, OS9, OSTF1, OTULINL, P3H2, PACSIN3, PAQR7, PBXIP1, PDCD4, PDLIM2, PDZRN3, PFKP, PIK3R1, PKIB, PKP2, PLCB1, PLCD3, PLOD1, PPARA, PPIC, PPP3CC, PRKCE, PRKCH, PRR15,
PRRG4, PRSS12, PRSS8, PSAP, PTGES, PTPRM, PTTG1IP, PXDC1, RAB32, RAI1, RHOC, RHOU, RIN2, RPS6KA2, RPS6KA4, S100A11, S100A16, SCARB2, SDCBP, SDK1, SECISBP2L, SELENOM, SEPTIN8, SETD7, SHB,
SIAE, SIAH2, SIL1, SLC1A6, SLC27A6, SLC30A2, SLC35F2, SLC38A10, SLC44A3, SMARCA1, SMPD1, SMTNL2, SOX7, SPP1, SPSB1, SSC4D, STAP2, STARD10, STAT2, STAT6, STRA6, SULF1, SYNE3, TBC1D10A, TCEAL1,
TCEAL4, TCIM, TCIRG1, TFAP2A, TGFBR3, TIMP3, TINAGL1, TLCD2, TLE4, TLN2, TMBIM1, TMCC3, TMED3, TMEM123, TMEM54, TRIM8, TUSC1, TYMP, UBASH3B, UNC5C, VWA5A, WIPF1, YPEL5, ZBTB22, ZNF702P

Down-regulated or lower (250):
FAM131B, LRP8, RGS5, ZIC5, KLHL23, ETV4, LHFPL4, NASP, RND2, NOP58, CARMIL2, DPPA4, PTBP2, RRP12, RNF44, SULT4A1, CELSR3, PIM2, PHF21B, DDX39B, CCT6A, MAGI1, VASH2, TGIF1, TEAD4,
DUSP6, TAF4B, IPO5, PREX2, CRIPTO3, GDPD2, SOX11, HSPD1, DKC1, NUCLEOLIN, ALDH1B1, LRIG1, SYT2, FAM124A, MSI1, MYCN, DHX33, POLR3G, VCAN, ADGRG2, RANBP1, TNNI3, JPT1, SNRPD1, UNC13A,
HELLS, NOLC1, ADSL, LRRK1, CRMP1, GTF2E1, ZNF423, B3GNT7, PROM1, CECR2, CACNG7, SBK1, TP53, EIF4A1, CELF1, SET, CDIP1, ODC1, CRABP1, G3BP1, HES3, NODAL, KLKB1, RYR1, ST8SIA3,
KBTBD8, RRP1B, CACNA2D2, MYC, FEZ1, NOL11, AIF1, CKB, SEL1L3, SRSF2, B3GALT5, NALF2, TNFRSF8, IPO4, PIF1, VAT1L, IL17RD, GPR176, HLA-DPB2, RCC2, ADAMTS19, IGLON5, USP44, CNMD, HNRNPH1,
PPIL1, SCGB3A2, SALL4, LCK, ILF3, FUS, CNN2, LARS1, CDC20, SLC7A5, FGFBP3, DIRAS1, NAT10, CACNA1H, ITGA7, PPP1R16B, GDF3, SCAMP5, MAD2L2, GRID2, POU5F1, ATP1A2, TFAP4, TET1, TMEM59L,
ZFHX2, PIPOX, CYP2S1, DNMT3B, PA2G4, DDX11, PNPLA5, CBX2, PFAS, PRDX1, CHGA, CCT2, PMAIP1, TERF1, ETV5, SLC7A3, PARP1, ADD2, FGF13, TSR1, NPR1, RBM14, LIMD2, CENPV, PIMREG,
NFE2L3, TEAD2, GART, TRIM71, SEPHS1, CKMT1B, AKAP12, SMARCC1, NQO1, NKX1-2, SHISA9, CCT3, PAICS, DNMT3A, PODXL, PGD, TMT1B, PTPRZ1, C1QBP, CHST6, NANOG, CEBPZ, SFPQ, PRDM14, SNRPN,
WSCD1, SNRPE, ZNF281, REEP2, VRTN, SORBS1, TSPAN33, WDR3, YBX2, L1TD1, GABRB3, DRAXIN, ZNF589, CA14, MYO5C, IDO1, SFRP2, SRSF1, AKIRIN1, PHC1, ZIC3, DCLK1, BEX1, CBS, FOXD3,
JPH4, AGPAT5, UNG, SLC43A1, AASS, FBL, IGSF1, YARS1, HSP90AB1, DHX9, UCHL1, PALD1, PLA2G3, VSNL1, SCN4A, UGT8, TP53I11, RAPGEFL1, ACTB, ZFP42, HIP1, GNL3, NLGN4X, OTX2, GEMIN5,
JADE1, AP1S2, EIF3B, SMPDL3B, RGMA, EIF5A, HAS3, SEMA6B, PSMD11, C13orf42, KIF5C, RNF175, RUVBL1, MATK, FZD7, FOXH1, CDCA7, PDZD4, JARID2, HMGA1, GFPT2, PLPPR5, ST6GAL1, USP10, TTF2
